# BB-83-ZM06_0.01uM

Organism: Homo sapiens
Source: Harmonizome dataset NIBR DRUG-seq U2OS MoA Box Gene Expression Profiles
Set type: drug perturbation
Association: gene-drug perturbation associations by differential expression of gene following drug perturbation
Measurement: gene expression by RNA-seq

Dose=0.01uM, 6-N-(4-methylsulfonylphenyl)-2-N-(pyridin-2-ylmethyl)-9-(1,3-thiazol-4-yl)purine-2,6-diamine, Tyrosine Kinase Inhibitors targeting FLT3 (Novartis, 11705637)

Increased expression (8):
- UQCR10 (ubiquinol-cytochrome c reductase, complex III subunit X)
- RPL11 (ribosomal protein L11)
- GGT1 (gamma-glutamyltransferase 1)
- NDUFA11 (NADH:ubiquinone oxidoreductase subunit A11)
- RPL35 (ribosomal protein L35)
- FAU (FAU ubiquitin like and ribosomal protein S30 fusion)
- DDTL (D-dopachrome tautomerase like)
- RPL7 (ribosomal protein L7)

Decreased expression (8):
RPS28, PRR11, TPR, CSNK2A2, NT5DC3, C1orf174, SLC8B1, CMTR1

Link: https://pubchem.ncbi.nlm.nih.gov/compound/11705637
